Prestwick-864-3994
Homo sapiens, Harmonizome dataset CMAP Signatures of Differentially Expressed Genes for Small Molecules

Set type: small molecule perturbation
Association: gene-small molecule associations by differential expression of gene following small molecule perturbation
Measurement: gene expression by microarray

Increased expression (99):
- ACSM3 (acyl-CoA synthetase medium chain family member 3)
- ACVR1B (activin A receptor type 1B)
- AIPL1 (AIP like 1 HSP90 co-chaperone)
- ALDH3B1 (aldehyde dehydrogenase 3 family member B1)
- ANTXR1 (ANTXR cell adhesion molecule 1)
- APOE (apolipoprotein E)
- ARSD (arylsulfatase D)
- ATG10 (autophagy related 10)
- BUB1 (BUB1 mitotic checkpoint serine/threonine kinase)
- CCDC186 (coiled-coil domain containing 186)
- CD58 (CD58 molecule)
- CDK12 (cyclin dependent kinase 12)
- CEP295 (centrosomal protein 295)
- CES3 (carboxylesterase 3)
- CHRNA9 (cholinergic receptor nicotinic alpha 9 subunit)
- CLBA1 (clathrin binding box of aftiphilin containing 1)
- CLTCL1 (clathrin heavy chain like 1)
- COBL (cordon-bleu WH2 repeat protein)
- CRTC1 (CREB regulated transcription coactivator 1)
- CYP2B7P (cytochrome P450 family 2 subfamily B member 7, pseudogene)
- DCAF1 (DDB1 and CUL4 associated factor 1)
- DGKE (diacylglycerol kinase epsilon)
- DLGAP2 (DLG associated protein 2)
- DRC11 (dynein regulatory complex subunit 11)
- EDRF1 (erythroid differentiation regulatory factor 1)
- EML2 (EMAP like 2)
- ERAP1 (endoplasmic reticulum aminopeptidase 1)
- EXD3 (exonuclease 3'-5' domain containing 3)
- FBXO21 (F-box protein 21)
- FBXO22 (F-box protein 22)
- GAL3ST4 (galactose-3-O-sulfotransferase 4)
- GFOD3P (Gfo/Idh/MocA-like oxidoreductase domain containing 3, pseudogene)
- GLP1R (glucagon like peptide 1 receptor)
- GPR157 (G protein-coupled receptor 157)
- GSPT1 (G1 to S phase transition 1)
- H4C4 (H4 clustered histone 4)
- HSF1 (heat shock transcription factor 1)
- IL12A (interleukin 12A)
- IL18R1 (interleukin 18 receptor 1)
- INPP4A (inositol polyphosphate-4-phosphatase type I A)
- IQCK (IQ motif containing K)
- IZUMO4 (IZUMO family member 4)
- KCNIP1 (potassium voltage-gated channel interacting protein 1)
- KIF17 (kinesin family member 17)
- KIFC3 (kinesin family member C3)
- KMT2A (lysine methyltransferase 2A)
- LCOR (ligand dependent nuclear receptor corepressor)
- MBTD1 (mbt domain containing 1)
- MEGF6 (multiple EGF like domains 6)
- MMP13 (matrix metallopeptidase 13)
- MST1 (macrophage stimulating 1)
- MYBPC3 (myosin binding protein C3)
- MYEF2 (myelin expression factor 2)
- NAV3 (neuron navigator 3)
- NBR2 (neighbor of BRCA1 lncRNA 2)
- NGLY1 (N-glycanase 1)
- NOL12 (nucleolar protein 12)
- OGA (O-GlcNAcase)
- PAFAH2 (platelet activating factor acetylhydrolase 2)
- PDE2A (phosphodiesterase 2A)
- PGP (phosphoglycolate phosphatase)
- PHLPP2 (PH domain and leucine rich repeat protein phosphatase 2)
- POU6F1 (POU class 6 homeobox 1)
- PPP1R14D (protein phosphatase 1 regulatory inhibitor subunit 14D)
- PRELID3A (PRELI domain containing 3A)
- PRKACG (protein kinase cAMP-activated catalytic subunit gamma)
- PTBP3 (polypyrimidine tract binding protein 3)
- PTPRF (protein tyrosine phosphatase receptor type F)
- REC8 (REC8 meiotic cohesin complex component)
- RHOBTB3 (Rho related BTB domain containing 3)
- RPA4 (replication protein A4)
- SCAPER (S-phase cyclin A associated protein in the ER)
- SEMA6D (semaphorin 6D)
- SERPINB13 (serpin family B member 13)
- SGSM3 (small G protein signaling modulator 3)
- SH3BP2 (SH3 domain binding protein 2)
- SLC16A4 (solute carrier family 16 member 4)
- SMAD4 (SMAD family member 4)
- SOX15 (SRY-box transcription factor 15)
- SPATA6 (spermatogenesis associated 6)
- SRCAP (Snf2 related CREBBP activator protein)
- STRN (striatin)
- SUV39H2 (SUV39H2 histone lysine methyltransferase)
- THEMIS2 (thymocyte selection associated family member 2)
- TLK1 (tousled like kinase 1)
- TRA2A (transformer 2 alpha homolog)
- TSPAN8 (tetraspanin 8)
- TTC39A (tetratricopeptide repeat domain 39A)
- TTC9 (tetratricopeptide repeat domain 9)
- URB1 (URB1 ribosome biogenesis factor)
- VAMP5 (vesicle associated membrane protein 5)
- WT1-AS (WT1 antisense RNA)
- XYLT1 (xylosyltransferase 1)
- ZNF24 (zinc finger protein 24)
- ZNF391 (zinc finger protein 391)
- ZNF440 (zinc finger protein 440)
- ZNF500 (zinc finger protein 500)
- ZNF639 (zinc finger protein 639)
- ZNF695 (zinc finger protein 695)

Decreased expression (96):
- ADGRE2 (adhesion G protein-coupled receptor E2)
- AGO4 (argonaute RISC component 4)
- ALOX15B (arachidonate 15-lipoxygenase type B)
- ANXA2P1 (annexin A2 pseudogene 1)
- APOC4 (apolipoprotein C4)
- ARHGEF1 (Rho guanine nucleotide exchange factor 1)
- ARHGEF10L (Rho guanine nucleotide exchange factor 10 like)
- ARHGEF26 (Rho guanine nucleotide exchange factor 26)
- ATF7IP2 (activating transcription factor 7 interacting protein 2)
- B3GALT4 (beta-1,3-galactosyltransferase 4)
- C1R (complement C1r)
- CA9 (carbonic anhydrase 9)
- CASP5 (caspase 5)
- CCDC198 (coiled-coil domain containing 198)
- CDH7 (cadherin 7)
- CDK3 (cyclin dependent kinase 3)
- CHI3L2 (chitinase 3 like 2)
- CISH (cytokine inducible SH2 containing protein)
- CLEC2B (C-type lectin domain family 2 member B)
- CLN6 (CLN6 transmembrane ER protein)
- CNGB3 (cyclic nucleotide gated channel subunit beta 3)
- CPAP (centrosome assembly and centriole elongation protein)
- CPED1 (cadherin like and PC-esterase domain containing 1)
- CRYBA2 (crystallin beta A2)
- CYB5R2 (cytochrome b5 reductase 2)
- CYP17A1 (cytochrome P450 family 17 subfamily A member 1)
- DAGLA (diacylglycerol lipase alpha)
- DEF6 (DEF6 guanine nucleotide exchange factor)
- DENND4A (DENN domain containing 4A)
- DGCR5 (DiGeorge syndrome critical region gene 5)
- ELOA2 (elongin A2)
- EPN1 (epsin 1)
- EYA3 (EYA transcriptional coactivator and phosphatase 3)
- FKBP5 (FKBP prolyl isomerase 5)
- FLJ21369
- FLT4 (fms related receptor tyrosine kinase 4)
- FMO4 (flavin containing dimethylaniline monoxygenase 4)
- FRMPD1 (FERM and PDZ domain containing 1)
- GALNT14 (polypeptide N-acetylgalactosaminyltransferase 14)
- GFPT2 (glutamine--fructose-6-phosphate transaminase 2)
- GJA9 (gap junction protein alpha 9)
- GNL3LP1 (G protein nucleolar 3 like pseudogene 1)
- GPC3 (glypican 3)
- GPR39 (G protein-coupled receptor 39)
- GUCY1A2 (guanylate cyclase 1 soluble subunit alpha 2)
- H1-3 (H1.3 linker histone, cluster member)
- HIVEP3 (HIVEP zinc finger 3)
- HSPB6 (heat shock protein family B (small) member 6)
- HYAL3 (hyaluronidase 3)
- IGLL1 (immunoglobulin lambda like polypeptide 1)
- IL1RAPL2 (interleukin 1 receptor accessory protein like 2)
- IL2 (interleukin 2)
- IPO8 (importin 8)
- ITGAL (integrin subunit alpha L)
- KCNN4 (potassium calcium-activated channel subfamily N member 4)
- LMTK1 (lemur tail kinase 1)
- LRRK1 (leucine rich repeat kinase 1)
- LYPD3 (LY6/PLAUR domain containing 3)
- MAP3K7CL (MAP3K7 C-terminal like)
- MRNIP (MRN complex interacting protein)
- MTA2 (metastasis associated 1 family member 2)
- MYL5 (myosin light chain 5)
- NAA80 (N-alpha-acetyltransferase 80, NatH catalytic subunit)
- NFIX (nuclear factor I X)
- OSMR (oncostatin M receptor)
- PADI1 (peptidyl arginine deiminase 1)
- PARP3 (poly(ADP-ribose) polymerase family member 3)
- PIM2 (Pim-2 proto-oncogene, serine/threonine kinase)
- PKD1L1-AS1 (PKD1L1 antisense RNA 1)
- PLA2G4A (phospholipase A2 group IVA)
- PRSS53 (serine protease 53)
- PSORS1C1 (psoriasis susceptibility 1 candidate 1)
- RAB3IL1 (RAB3A interacting protein like 1)
- RAPGEFL1 (Rap guanine nucleotide exchange factor like 1)
- RGCC (regulator of cell cycle)
- RPRM (reprimo, TP53 dependent G2 arrest mediator homolog)
- SCGB2A2 (secretoglobin family 2A member 2)
- SLAMF7 (SLAM family member 7)
- SLC16A6 (solute carrier family 16 member 6)
- SLC46A3 (solute carrier family 46 member 3)
- SLC6A9 (solute carrier family 6 member 9)
- SMARCD3 (SWI/SNF related BAF chromatin remodeling complex subunit D3)
- SPIDR (scaffold protein involved in DNA repair)
- SSTR4 (somatostatin receptor 4)
- STEAP4 (STEAP4 metalloreductase)
- SUGCT (succinyl-CoA:glutarate-CoA transferase)
- TCTN1 (tectonic family member 1)
- TFAP4 (transcription factor AP-4)
- TNFSF15 (TNF superfamily member 15)
- TRDMT1 (tRNA aspartic acid methyltransferase 1)
- TXK (TXK tyrosine kinase)
- UNC119 (unc-119 lipid binding chaperone)
- USP5 (ubiquitin specific peptidase 5)
- WNT1 (Wnt family member 1)
- ZNF358 (zinc finger protein 358)
- ZNF528 (zinc finger protein 528)
